SARS-CoV_84Hour_23935999_GSE47962
Homo sapiens, Harmonizome dataset GEO Signatures of Differentially Expressed Genes for Viral Infections

Study: GSE47962
Link: http://www.ncbi.nlm.nih.gov/geo/query/acc.cgi?acc=GSE47962
Set type: virus perturbation
Association: gene-virus associations by differential expression of gene following viral infection
Measurement: gene expression by microarray

Increased expression (300):
ABCA7, IGFBP1, CARD19, THBS4, DDX28, USF1, DDIT4, KIFC2, PAOX, SLC25A52, HARS1, ARSA, MRPS17, GAL3ST1, MIB2, MOB2, DEF8, ATP6V1F, DYNLL2, CTDP1, HES1, FLOT1, PSME2, ERVH-4, TCTN3,
CARD16, SCAMP3, PIGA, JMJD6, RNF145, ALS2CL, EFNA1, DDT, ZNF276, CCT6A2P, TRMU, TOMM6, PHKG2, TMEM191A, PHAF1, XRN1, ZNF692, C1orf56, FADS2, TUFM, SPRTN, HMGCL, TAF10, MICOS13, EME2,
ABHD11, PAQR6, LOC100507217, NSG1, BHLHE40, RHOBTB2, CCDC51, ECHDC2, LUC7L, EIPR1, CRB3, SLC37A4, SLC66A2, TET3, ACADVL, SLC35G5, BIRC3, SLC25A35, LOC100505592, NOC2L, SPIRE1, ALKBH6, NT5C, CIAO2B, AKIRIN1,
GSTO1, TOP3B, DVL1, ATG16L2, RPUSD3, EBI3, ELOB, MED26, CLN3, DNAJC27, EIF2B2, RHOT2, BLZF1, WSB1, TFEB, MAGOH, TSPO, PDRG1, SMARCD3, SLC25A29, RIPK2, SLC2A9, RFXANK, EIF5, MUC5AC,
CHRNA10, DOLK, SAPCD1, OSM, ADCY10P1, ITPRID2, PABPN1, CTNNAL1, CBLB, IFI27L1, TMC6, H4C16, VEGFA, GNG5, RFX5, LOC399491, ZNF343, ANO9, CLPB, KCTD13, MTRNR2L6, GOLGA6A, HLA-G, ZRSR2, TLE6,
TMEM200C, RUNDC1, CHMP2A, SWSAP1, SURF1, ADCK1, NAGPA, DNM1L, LONP1, RPL32P3, ZNRD2, IFI30, NOD1, SLC27A3, USP35, TBC1D10A, CWC25, SF3B5, CA9, GAS2L1, LAMTOR2, HDAC4, DPM3, ID1, LOC401127,
PRXL2A, EMG1, PMS2P5, DUOX1, FOXN3-AS1, SDC4, PIK3R2, STIM1, TSR3, PRKACA, MRPS25, TAX1BP3, CNDP2, ZNF83, ROMO1, HDAC8, ERLEC1, ZNF513, SPATA2, TRMT10B, TRMO, SNX17, CXXC1, GALT, TCF25,
SLMAP, JMJD4, TARS2, GEMIN7, EAF1, COQ8B, MT1E, H2AC15, PIGW, ARL6IP4, LSM14B, HYPK, MRPL55, PNPLA7, SPHK2, GLA, GTF2H4, SLC37A3, HSPD1, PDXDC2P-NPIPB14P, MECR, SSH2, RBM15, TMEM150A, BIN3,
USP14, MST1, LGALSL, ARFGEF2, UBE2D4, YARS2, TNNI3, VPS33B, EWSR1, PMPCA, ABHD14A, FKBP5, CDK5RAP3, MRPS12, RCOR1, VAMP8, FZR1, THEM4, LLGL2, UTP4, HARBI1, LOC728613, MUC13, PBX2, SCRN2,
FUOM, MOCOS, GPBP1, KRABD5, EIF4E2, UBA7, RAD51B, SCLY, MTA2, SRF, PUS1, BRD9, ABCB8, PPP1R15B, WDR45, PTPRU, SCO2, RTEL1, TNIP2, HBEGF, ASPHD2, CYBC1, INTS15, RNPEP, ANKRD40,
PRKCA, SIRT6, PPAN, ACY3, INSM2, RBM3, SLC25A4, MARVELD3, RASEF, MTX2, ZNF563, UBQLNL, NAT9, SPSB2, PAN2, MRPS26, CTU1, NXT1, MIIP, IRS2, MRPL53, CYP2D6, PDCD5, ANKRD33B, ORMDL3,
LOC100132831, EXD3, SGSM3, SRSF5, SIRT7, BTN3A2, TLE1, TAL2, MRPL38, AIMP2, ALG13, KRT18, ABR, TCTA, NUP93, PARP6, MTF2, SEC14L1, MED27, TNFRSF6B, PKDCC, TMEM11, MFSD12, PLCH2, ZCCHC2

Decreased expression (300):
NEBL CBX1 NIN TOR1AIP2 NUDT4 MDFIC KRT10 CAPRIN1 R3HDM2 NUP214 SGMS1 RAD23B COMMD9 UBE2D1 ATXN7L3B EXOC4 ZFYVE16 THAP6 KLHL27 ARHGAP5-AS1 ACVR2B MMACHC KLHL24 INTS13 PRX
GLRB H3-3A SECISBP2L NBEA P4HB CXADRP2 CPSF3 MRPL42P5 CTBP1 BEST2 GPX1 N4BP2 SMA4 TRAPPC6B ZNF33B ANAPC11 AGAP3 IGBP1 UEVLD ANAPC4 PURB CREBL2 PTGR2 ATP6V1E2 TUT4
CRYBG3 DPF3 TNPO1 EXOSC6 DDX6 ZSWIM9 USP45 RNF2 SLC13A4 BLCAP KAZN DNAJC3-DT LINC00115 FAM114A1 RNF6 GATAD2A G3BP2 PROSER1 RAB3GAP2 GABPB1-IT1 FCHO2 ZNF184 LOC644656 NUPR2 MAPK8
FNBP1L KDM3A PAFAH1B1 HS2ST1 LAPTM4A PDS5A TCEAL1 ZNF137P HSP90AA4P B3GALT4 LOC257396 MBOAT2 DERA STT3B RNF187 TM9SF2 PAIP2 PRELID2 TRAPPC2 FBXL17 PEX14 ZDHHC24 SPG21 KLHL7 RWDD3
ATP6V1H TCF7L2 UBA52 CLCN3 PRAF2 CYFIP1 BAG3 RAB6A TMEM248 ZSCAN2 TMCC2 UBR5 TMTC2 DHFR2 HCN2 SF3A1 SHTN1 SLC25A38 SRPK2 PFN2 SERINC3 CBX7 APOA4 KCMF1 POGK
MTAP ARIH1 TTI1 PFDN4 FAM117B SINHCAF ANKRD27 KIAA1586 EIF4EBP2 JRKL BCAP31 C12orf60 YME1L1 R3HDM1 AGAP2 SNX18 ZNF100 HSP90AA1 TAX1BP1 ZNF143 PRPS1 ACTR6 QKI RAB1A HMGN2P46
GPATCH8 KIF2A SKA2 VPS50 SLC30A4 DR1 TSPAN6 RBM27 JUND VWA5A TMEM209 STRAP SFT2D3 INE1 SHROOM2 SSU72 RGPD6 SRP9 THOC5 SRSF10 TSPAN17 CCR5 FAM220A GABARAPL3 RPF2
RFFL SNX13 BORCS6 SLC49A4 ZHX3 CLPP SIVA1 KPNA1 ZNF572 MINDY1 COMMD7 SMURF1 TMEM181 ABHD5 GPR160 FBXO33 TMEM203 AP5S1 ABCC10 EI24 INPP5K RPS6P6 ANK3 KTN1 FAM168B
BCLAF3 GPRASP3 ZNF493 EXOC6B SLC16A2 RPS6KA1 COPB2 SLC30A5 QNG1 SMC6 UGT2B15 TMOD3 UBL3 RNF32-DT EIF3C RNF151 EMC4 SEPTIN2 MAP4K2 NFE2L1 ACYP2 FAM53C SCYL2 MORF4 SVBP
ZNF107 SATB1 DCAF6 DHRS4-AS1 NEFM TBC1D9B SPOPL TMEM198B DCAKD GUF1 ARFGEF3 ATP6V1G1 PRRC2B ATPSCKMT UPF1 UPF3B DAG1 ADAM10 PIBF1 TBX19 FMO4 ARL5A DLG4 DAZAP2 BACE2
LPCAT3 VDR STAT5B MRPS24 HMGN2 PGM2 ZDHHC20 LEPROTL1 MTA3 TRIQK PRSS12 IGIP PIGC H3-4 ATP23 ZNF518A STAM2 LDAF1 ASXL2 ZNF225 TRMT10A SLC40A1 ZNF709 PTEN CXADR
ZMPSTE24 CARNMT1 GSKIP PERP DAZAP1 SIPA1L3 PAPOLA CUL4A MED23 PPP2R5E NUDT3 MBTPS1 CAST PIGV YLPM1 MRE11 NAT2 VPS35 ZNF718 WDR26 TACSTD2 RCOR2 RGPD5 GOLPH3L LINGO1
